Gene list: CRCGN011_HEPG2_24H:H16
Species: Homo sapiens
Database: Harmonizome dataset Carcinogenome Chemical Perturbation Carcinogenicity Signatures
Description: malathion 2.65 um perturbation at 24 h in HEPG2 (Carcinogenome)
Set type: small molecule perturbation
Association: gene-small molecule perturbation associations by differential expression of gene following small molecule perturbation
Measurement: gene expression by L1000 assay

Increased expression (29):
CSK, MOK, ABHD6, ABCC5, CXCR4, CDPF1, CLPX, NUDT9, ETS1, RRS1, PPP1R13B, TIAM1, SMIM40, UBE2A, ZNF589, CGRRF1, BTK, CLEC2D, IGFLR1, SLC16A2, EPHA3, IKBKE, CLEC10A, MAPK12, HAX1,
CCNF, IRF9, PTPN7, KLHL21

Decreased expression (28):
PCNA, GNAS, C2CD5, LDHD, HSD17B11, SACM1L, CCDC86, IARS2, MAP7, CCNB2, YTHDF1, ZW10, DHRS7, GNA11, CTNND1, PRPF4, KIT, LRP5, EXT1, MAP4K4, NCOA6, UBE3C, SLC35F2, TRAP1, KIF13B,
PPP1R9A, MTARC1, RETREG1
